# CPC003 HCC515 24H-scriptaid-10.0

Organism: Homo sapiens
Source: Enrichr library LINCS L1000 Chem Pert
Set type: genes differentially expressed after treatment with a drug or compound
Resource: https://clue.io/

Up-regulated or higher (141):
- HSPH1 (heat shock protein family H (Hsp110) member 1)
- FBXO24 (F-box protein 24)
- PPP6R1 (protein phosphatase 6 regulatory subunit 1)
- RAD50 (RAD50 double strand break repair protein)
- FZD9 (frizzled class receptor 9)
- ELK1 (ETS transcription factor ELK1)
- SRCAP (Snf2 related CREBBP activator protein)
- IDUA (alpha-L-iduronidase)
- ZKSCAN5 (zinc finger with KRAB and SCAN domains 5)
- FAM174C (family with sequence similarity 174 member C)
- PPP2R5A (protein phosphatase 2 regulatory subunit B'alpha)
- CFH (complement factor H)
- GALR2 (galanin receptor 2)
- COPS7B (COP9 signalosome subunit 7B)
- KLHL35 (kelch like family member 35)
- P2RX5 (purinergic receptor P2X 5)
- CRH (corticotropin releasing hormone)
- MEIS3P1 (Meis homeobox 3 pseudogene 1)
- CCNA1 (cyclin A1)
- ENPP1 (ectonucleotide pyrophosphatase/phosphodiesterase 1)
- HAB1
- TM4SF1 (transmembrane 4 L six family member 1)
- HEG1 (heart development protein with EGF like domains 1)
- IGHM (immunoglobulin heavy constant mu)
- ATP6AP2 (ATPase H+ transporting accessory protein 2)
- ANXA2P1 (annexin A2 pseudogene 1)
- IL16 (interleukin 16)
- GTPBP8 (GTP binding protein 8)
- TAF7L (TATA-box binding protein associated factor 7 like)
- APOE (apolipoprotein E)
- ATXN2L (ataxin 2 like)
- APOOL (apolipoprotein O like)
- FAM182B (family with sequence similarity 182 member B)
- NPY (neuropeptide Y)
- ALDH7A1 (aldehyde dehydrogenase 7 family member A1)
- CAPG (capping actin protein, gelsolin like)
- CAPN10 (calpain 10)
- CDC14B (cell division cycle 14B)
- ETV2 (ETS variant transcription factor 2)
- PGM1 (phosphoglucomutase 1)
- GABRA6 (gamma-aminobutyric acid type A receptor subunit alpha6)
- ALDH3A2 (aldehyde dehydrogenase 3 family member A2)
- GOLGA1 (golgin A1)
- KCNA3 (potassium voltage-gated channel subfamily A member 3)
- HLA-F-AS1 (HLA-F antisense RNA 1)
- IRS1 (insulin receptor substrate 1)
- MARS1 (methionyl-tRNA synthetase 1)
- CDC14A (cell division cycle 14A)
- HUS1 (HUS1 checkpoint clamp component)
- DST (dystonin)
- MT1G (metallothionein 1G)
- TMEM230 (transmembrane protein 230)
- ITGA2 (integrin subunit alpha 2)
- NBR1 (NBR1 autophagy cargo receptor)
- ABCB6 (ATP binding cassette subfamily B member 6 (LAN blood group))
- ATP2B3 (ATPase plasma membrane Ca2+ transporting 3)
- MSX1 (msh homeobox 1)
- H2AX (H2A.X variant histone)
- TLL2 (tolloid like 2)
- COPZ2 (coat protein complex I subunit zeta 2)
- MAB21L1 (mab-21 like 1)
- MTMR7 (myotubularin related protein 7)
- BIN3 (bridging integrator 3)
- IFT122 (intraflagellar transport 122)
- CASQ2 (calsequestrin 2)
- MAMLD1 (mastermind like domain containing 1)
- RPAP1 (RNA polymerase II associated protein 1)
- CLDN18 (claudin 18)
- EI24 (EI24 autophagy associated transmembrane protein)
- ZNF492 (zinc finger protein 492)
- ATN1 (atrophin 1)
- NPAS1 (neuronal PAS domain protein 1)
- NCR3 (natural cytotoxicity triggering receptor 3)
- CXCL5 (C-X-C motif chemokine ligand 5)
- HUNK (hormonally up-regulated Neu-associated kinase)
- LMO4 (LIM domain only 4)
- TCP11L1 (t-complex 11 like 1)
- PPP1R3D (protein phosphatase 1 regulatory subunit 3D)
- INF2 (inverted formin 2)
- LSM14A (LSM14A mRNA processing body assembly factor)
- CAMK2B (calcium/calmodulin dependent protein kinase II beta)
- ANKRA2 (ankyrin repeat family A member 2)
- PTPRC (protein tyrosine phosphatase receptor type C)
- ARID1A (AT-rich interaction domain 1A)
- HMOX2 (heme oxygenase 2)
- MAP2K2 (mitogen-activated protein kinase kinase 2)
- TAF9B (TATA-box binding protein associated factor 9b)
- AIRIM (AFG2 interacting ribosome maturation factor)
- DPM2 (dolichyl-phosphate mannosyltransferase subunit 2, regulatory)
- BCL7C (BAF chromatin remodeling complex subunit BCL7C)
- DCAF11 (DDB1 and CUL4 associated factor 11)
- HTR5A (5-hydroxytryptamine receptor 5A)
- HAVCR1 (hepatitis A virus cellular receptor 1)
- DSTNP2 (DSTN pseudogene 2)
- CCNA2 (cyclin A2)
- TAF1A (TATA-box binding protein associated factor, RNA polymerase I subunit A)
- CDKN2A (cyclin dependent kinase inhibitor 2A)
- NPM1 (nucleophosmin 1)
- HLA-DRA (major histocompatibility complex, class II, DR alpha)
- BABAM2 (BRISC and BRCA1 A complex member 2)
- ANXA2P2 (annexin A2 pseudogene 2)
- CEP72 (centrosomal protein 72)
- TAPBPL (TAP binding protein like)
- PNP (purine nucleoside phosphorylase)
- AFF1 (ALF transcription elongation factor 1)
- XK (X-linked Kx blood group antigen, Kell and VPS13A binding protein)
- OPRPN (opiorphin prepropeptide)
- ATP6V0A1 (ATPase H+ transporting V0 subunit a1)
- ARSD (arylsulfatase D)
- TAX1BP1 (Tax1 binding protein 1)
- PTPRF (protein tyrosine phosphatase receptor type F)
- FNDC3B (fibronectin type III domain containing 3B)
- GHR (growth hormone receptor)
- AKR1C2 (aldo-keto reductase family 1 member C2)
- EDA (ectodysplasin A)
- HIGD1B (HIG1 hypoxia inducible domain family member 1B)
- WASHC3 (WASH complex subunit 3)
- AKAP8L (A-kinase anchoring protein 8 like)
- GTF2E2 (general transcription factor IIE subunit 2)
- IL6ST (interleukin 6 cytokine family signal transducer)
- RENBP (renin binding protein)
- ACKR4 (atypical chemokine receptor 4)
- ACOX1 (acyl-CoA oxidase 1)
- DLGAP2 (DLG associated protein 2)
- TRIM2 (tripartite motif containing 2)
- FSHB (follicle stimulating hormone subunit beta)
- CCND2 (cyclin D2)
- RIPOR1 (RHO family interacting cell polarization regulator 1)
- CHERP (calcium homeostasis endoplasmic reticulum protein)
- APMAP (adipocyte plasma membrane associated protein)
- PLPBP (pyridoxal phosphate binding protein)
- COPS8 (COP9 signalosome subunit 8)
- ANGEL2 (angel homolog 2)
- RTN3 (reticulon 3)
- LST1 (leukocyte specific transcript 1)
- ENDOU (endonuclease, poly(U) specific)
- ATP5PF (ATP synthase peripheral stalk subunit F6)
- DECR2 (2,4-dienoyl-CoA reductase 2)
- NSG2 (neuronal vesicle trafficking associated 2)
- COCH (cochlin)
- ATP6V0A2 (ATPase H+ transporting V0 subunit a2)

Down-regulated or lower (231):
AAK1, ACOT13, ACTB, ACTR5, ADAM5, ADCY1, ADD3, ADGRE3, AKR1C1, AKTIP, ALMS1, ALOX12, ALX3, AMD1, AMH, ANKRD12, ANKRD27, ANKRD36BP2, ANXA3, ANXA5, AP1M2, APAF1, APPBP2, AQP1, AQP8,
ARHGAP15, ARHGAP25, ARHGAP26, ARHGAP35, ARHGDIB, ARHGEF40, ARL3, ARL4C, ARMC8, ARSB, ASB1, ASGR1, ASIC2, ASNS, ATP2A3, ATP2B1, ATP5MJ, ATP6AP2, ATP6V0A4, ATP6V1A, ATP6V1D, AURKA, B3GALT1, BACH1, BAD,
BCL2L10, BIN1, BOP1, BRAP, BTN3A1, C2CD2, C7, C8A, CAMK2G, CAPRIN1, CASP10, CASP3, CAV1, CBS, CCDC85B, CCL5, CD207, CD47, CD84, CDH18, CDKL5, CDKN1C, CDV3, CES3, CHD7,
CHL1, CHRNA4, CHRNG, CIRBP, CLCNKB, CLDN7, CLDN9, COA1, COL10A1, COL11A1, COL16A1, COL4A6, COL5A1, COMT, CYP1A1, DAXX, DBN1, DCAKD, DCK, DCTN3, DDOST, DDR1, DEGS1, DIAPH2-AS1, DNAH9,
DPYD, DSCC1, DUSP3, DUSP4, DUT, EED, EGFR, EHMT1, EIF2AK1, EIF4G1, ELMO1, EPHB1, EPO, EPRS1, ERC2, ETV6, FAM149B1, FAM153A, FCAR, FERMT2, FGF18, FGFR2, FKBP4, FLOT1, FOLH1,
FOXP3, FPGT, FRAT1, FRAT2, FTSJ1, FUBP1, FXR2, FXYD3, FXYD7, G6PC2, GABRA5, GABRG2, GAS2, GATA3, GFI1B, GIP, GK, GLRX, GMIP, GMNN, GNAO1, GNAS, GOLGA7, GORASP2, GPAA1,
GPATCH3, GPR25, GPX7, GSTA1, GTF2A1, GUCA2B, GUCY1A2, H2AC8, H2AZ2, H2BC5, H2BC9, HAMP, HESX1, HHEX, HLA-DMA, HLF, HLTF, HMGCS1, HNF4A, HNRNPU, HOXC4, HROB, HS6ST1, IKBKE, IL1B,
JMJD6, KDELR2, KHDC4, KIF14, LAGE3, LINC01565, LSR, MNAT1, MVB12B, MYBL2, NENF, NIPSNAP1, NR1H2, OPLAH, OXCT1, PCM1, PHKB, PIP4K2B, PLSCR2, PLXDC1, PLXNA1, PSMC6, PSME2, PTGDR2, PTPRC,
PTPRK, PUF60, RFC2, RFX5, RPL18, RPN1, RRN3, SATB1, SGF29, SH3BP5, SHB, SIKE1, SLC22A1, SLC38A6, SLC38A7, SLC3A2, SMNDC1, SOX11, SPTAN1, SSTR3, STAT5B, TFDP1, TIMM17B, TMEM267, TUBB6,
USP7, UTP25, VPS72, XBP1, YJU2, ZC2HC1C
